LPHN2 knockdown 96h HCC515
Homo sapiens, Enrichr library L1000 Kinase and GPCR Perturbations

Set type: genes differentially expressed after knockdown, knockout, mutation or overexpression of the named gene
Resource: https://clue.io/

Up-regulated or higher (300):
ABCA5 ACSM1 ACVR2B ADAM18 ADGRB3 ADGRE3 AKR1D1 ALMS1 AMELY AMOT ANAPC10 AP4E1 AP5S1 ARFGAP1 ARHGAP11A ARHGEF6 ASTN1 ATP6AP2 ATXN3 B3GNT2 BAG5 BAIAP3 BCL2L10 BRME1 BTG4
C1orf21 C1R C22orf46P CALM1 CAND1 CASQ2 CCDC15 CCDC22 CCDC88C CDKAL1 CEBPZ CFAP44 CFAP45 CHRM4 CLEC7A CNN2 CNTLN COL4A4 COPS2 COPZ2 COQ2 COQ3 COX11 CPLX2 CRY2
CRYBG2 CT55 CTNNAL1 CYP2C18 CYP2C9 CYP3A43 DAZAP1 DBF4 DDC DDR2 DES DHODH DKK4 DLGAP5 DMXL2 DNAH2 DPY19L2P2 DRICH1 DSCR4 DUX4L8 DZANK1 EAPP EFCAB11 EFNB1 ENOX2
EPHA3 ERCC2 FAM182B FAR2 FBP2 FCAR FLNC FOXN1 FSHB FXYD1 G6PC2 GADD45A GAGE1 GAPDHS GCKR GFRA3 GJB4 GLRX2 GNL3LP1 GNRH2 GOLGA2P5 GOLGA6A GPATCH8 GPR32 GYPB
H2AC15 HACL2 HAS2 HCG4B HDAC11 HECTD4 HILPDA HMCES HPSE2 HR44 HRK HSPA14 HTR2C HTR4 HYDIN IBA57 ID1 IFNA21 IGF2R IGHG1 IGHMBP2 IL1RAPL2 IL25 ISG20L2 ITGAL
JRK KANK2 KAT7 KATNA1 KCNJ13 KCTD2 KIAA1654 KIR2DL2 KIRREL1 KLHL9 KRT32 L3MBTL1 LANCL2 LCMT2 LCP1 LECT2 LILRA3 LIMS2 LLPH LOC100130331 LOC100505870 LSM12 LTF LYN MARCHF7
MCF2L-AS1 MDC1 MINDY3 MKRN3 MNS1 MRGBP MRPL42 MYLK3 MZT2A NAALAD2 NAV2 NDUFA6 NECAB2 NFKBIB NMB NME5 NMT1 NOS1 NPBWR2 NPHP1 NPR3 NPRL3 NRF1 NRG1 OGA
OGN OPN1SW OPRM1 OR2S2 OR3A1 OR5I1 ORC5 P2RY4 PAPPA2 PARPBP PCDHB3 PDE4D PDIA5 PDK2 PER3 PGAM1 PGCKA1 PHLPP2 PITPNA PKNOX2 PRAMEF11 PRDM11 PRELP PRKCB PRSS23
PSME2 PTPN21 RAB11FIP1 RAB5A RADX RBFA RBM26 RCL1 RFX3 RGS12 RGSL1 RIC8A RIOX1 RLBP1 RNASE3 RNASEH1 RNF139 RNF32 RPL26 RPS9 S1PR1 SAA4 SAFB SCFD1 SCN11A
SELENOT SEMA3D SERPINA4 SERPINB10 SETD5 SHISAL1 SIRT3 SLC14A2 SLC39A9 SLC44A1 SLC4A4 SLC5A12 SLC6A2 SLC6A7 SLC7A4 SLITRK3 SMC5 SOCS3 SPA17 SPATA2 SPATA31F2P SPATA6 SQOR SSBP1 SSTR1
STK32B STXBP1 STXBP6 SYCE1L SYNGR3 TAAR3P TAS2R3 TAT TBC1D30 TBX21 TBXA2R TCP1 TFDP2 THNSL1 THOC1 TLE1 TLE6 TLR4 TM9SF2 TMC5 TMEM140 TMEM50B TMEM63A TNFRSF9 TOGARAM1
TRIM37 TRIM52 TTLL5 TUBGCP5 UBE2C UBTF UNC5C UPF3B UQCRC2 UQCRFS1 USP4 VAV3 VEZF1 VPS4B VPS50 WWP2 YAF2 YBX1 ZDHHC3 ZFP36L1 ZFP64 ZNF480 ZNF518A ZNF695 ZZZ3

Down-regulated or lower (300):
HPSE, ARNT2, TNPO2, CLCF1, MDM4, MMUT, FLJ13224, INO80B, RAD17, PLAUR, CLPP, MSRA, NCOR1, RNLS, PSG6, RUFY2, NDUFA9, OSBP2, DCC, KIAA1549L, LMTK2, ERGIC2, SRPX2, MIER2, GYS2,
AUP1, ATP6V0A2, TNFRSF12A, NFATC1, REG1CP, MCFD2, SAP130, SP4, OPA1, PEX5L, PHF20, PRRG2, GRIN2B, TMOD1, ARHGDIB, PIN1P1, NR2E1, NAB1, SLC8A1, TCF15, PIGQ, LYRM2, ABI2, FOXN3-AS2, FBXO41,
NTN3, MRPL58, SPAG7, GABRA4, SKAP1, SEMA6C, GYPE, ENOPH1, MRAS, FKBP15, NRP2, SFT2D2, PVT1, ARHGAP1, RIMS2, SMIM2, PSG9, ZNF136, PTPRU, BEND5, ATF7, PEAK1, MPHOSPH10, CYB561D2, PCDHB1,
RASAL2, LINC01963, OR12D2, LRRC1, TCP11L1, APOBEC2, FNDC3A, ZNF771, PDE3A, SORCS3, CAMK2A, TANC2, OR3A2, PCSK2, HUNK, TMEM184C, FAM168B, SREK1, RNF19A, KIF5A, CUX1, PTCRA, PPP1R26, MGAT3, TNR,
AFF2, TAOK2, TTC38, ARMC7, CEP135, CIAO1, TRH, MACROH2A1, PRKCD, SLC15A3, SNX1, H2BC3, DENND1B, KIR2DL1, TRIM10, SAMD14, EVX1, TESMIN, DDX47, LINC02249, PAK5, LRRC41, CLDN11, KIF1C, ARHGAP24,
HTRA2, DDRGK1, EPHA5, ATP2B4, MAB21L1, DOP1A, ZNF79, DOCK9, LPCAT3, SLC25A42, SLC12A6, SCAND2P, PYGO1, PHLDB1, VPS13D, ADGRG3, TMEM123, CYP2B6, IGH, CERS6, PKNOX1, ARSJ, TACC1, NIN, SLC25A30,
RPS6KA6, TTLL3, DHRS7, STAM2, PCDHA2, ZNF250, LINC00652, CADPS, KCNV2, ASIP, ARMC6, PSG2, FABP2, SLC25A4, HYAL2, GSN-AS1, ATP6AP1, CASR, TVP23B, MORC3, SMARCD1, CIITA, ARHGEF15, PCDHGA9, TNNI2,
RFPL3S, TG, AIRIM, MAPKAPK5, FRYL, LOC81691, GJD2, HNF1A, RAPGEF1, RCE1, MSH4, ARSB, HAMP, MRPS14, F7, DRD2, RAD54L2, TBX19, GABRB1, BAZ2A, PCDH1, MYL3, MAP3K13, SDC1, RREB1,
RHBDF2, CAMSAP2, AKAP6, PDCD2, PLEKHB2, PTPN1, DKFZP434C153, ARMCX4, PKD2L2, RAB40C, RGCC, ITPKB, FAM204A, ZNF174, WDR55, MAGEA8, TBKBP1, GPR3, KIT, CRYBA4, ST3GAL2, NPFF, KRT24, GRM7, LRRC3,
CNGA3, ABCB8, AGER, CHAT, TPSG1, TMEM165, SHC1, CMA1, LOC100131510, SRSF6, SLCO1A2, HLA-DOA, TMEM160, MAST2, TLL2, CWH43, ZNF35, ZNF460, GPR75, GPX5, HTR7P1, NUDT7, SMYD5, SLC35F6, ECE1,
SPATA6L, NAGLU, CAPN10, GRB10, ADTRP, MTMR10, KAT6A, RXRB, SLC5A2, FTCD, MR1, DBT, FLII, COPG1, ASH1L, SLC19A4P, MYL10, NEUROD4, WASHC4, RBMS2, LOC57399, TPM4, GRIA4, ZC3H7B, HTR1E,
POU4F3, ZNF550, CACNG5, PF4V1, MCCC1, SPTB, CCL11, ABCB9, OVOL1, PTH1R, C13ORF41, HOXA10, NABP2, LHFPL2, ITCH, GDF15, CYTH3, MRC2, ZNF286A, MRS2, ATP1A1, SCAND1, CD63, CCDC186, NUP153
